Gene set: GSE195568 2 V 10 PALBOCICLIB HUMAN
Species: Homo sapiens
Database: Enrichr library RummaGEO DrugPerturbations 2025
Study: GSE195568
Set type: genes differentially expressed after treatment with a drug or compound
Resource: https://rummageo.com/

Up-regulated or higher (933):
AACS, AADAC, AAMP, ABCA1, ABCA10, ABL2, ACADSB, ACLY, ACO1, ACOD1, ADAM15, ADAM23, ADAMTS12, ADAMTS6, ADAMTSL1, ADAP1, ADCY7, ADGRB1, ADGRE1, ADGRE5, AEBP1, AFAP1, AFF1, AFF3, AHNAK2,
AK3, AKR1B10, AKR1C3, AKT1S1, AKTIP, ALCAM, ALDH1A3, ALDH2, AMFR, AMPD2, AMPD3, ANGPT1, ANGPTL2, ANK2, ANKRD13B, ANKRD33B, ANTXR2, ANXA1, ANXA4, ANXA5, AOX1, AP1S3, AP2B1, APBB1IP, APOE,
APOL2, ARC, ARF3, ARFGEF3, ARHGAP18, ARHGAP22, ARHGAP29, ARHGAP39, ARHGEF28, ARHGEF3, ARL10, ARL2BP, ARMC10, ARMC9, ARMCX1, ARRDC4, ASMTL, ASPNAT, ATF5, ATL1, ATP10D, ATXN10, BABAM2, BACE2, BBS2,
BBS5, BCAT1, BCHE, BCO2, BDH2, BECN1, BEGAIN, BEND4, BHLHE41, BID, BIRC3, BLK, BLOC1S4, BLTP2, BMAL2, BMERB1, BMPR1B, BOP1, C11orf68, C1orf115, C1QBP, C2CD4D, C4BPB, C8orf33, C8orf88,
CA12, CACNA2D3, CACNG8, CALHM5, CAMK2D, CAMKV, CAPN2, CARD11, CARS2, CASP1, CASP4, CASP8, CAV1, CAV2, CAVIN2, CBX6, CCDC102A, CCDC85B, CCDC86, CCDC88C, CCND1, CCND2, CCNH, CCNO, CD163L1,
CD44, CD55, CDC42EP5, CDH10, CDK7, CDPF1, CDYL2, CERCAM, CES2, CFAP263, CFH, CFLAR, CGREF1, CHD9, CHIC1, CHPF, CHRDL1, CHST11, CIAPIN1, CITED2, CKAP4, CLDN1, CLDN11, CLEC1B, CLIP4,
CLMP, CLUH, CMAS, CMKLR2, CMTM7, CNDP2, CNNM1, CNRIP1, COASY, COBLL1, COG5, COL11A1, COL4A6, COL6A1, COL8A1, COMMD8, COPS7A, COQ9, CPA4, CPEB2, CPNE4, CPNE7, CRACR2A, CRMP1, CRYBG3,
CSF1, CSRNP3, CTBP1, CTTN, CUBN, CYBRD1, CYFIP2, CYLD, CYP4V2, CYTL1, DAB2, DAGLB, DAW1, DCAF4, DCDC2, DCTD, DCTN1, DCUN1D3, DDR2, DDX19A, DDX47, DDX60L, DENND3, DESI2, DGLUCY,
DIAPH2, DLG1, DNAAF5, DNAH11, DNAJA2, DNAJB9, DNAJC10, DNPEP, DOCK10, DOCK4, DOCK5, DPF3, DPP4, DPP7, DPYD, DRAM1, DSC3, DST, DUSP2, DUSP3, DUSP7, DYNC1H1, E2F4, ECHDC1, ECHDC3,
ECI2, EDA2R, EEA1, EEIG1, EFHD2, EFNA5, EFTUD2, EGFR, EIF3B, EIF3C, ELAC2, EMB, EMP1, EN1, EN2, ENG, ENPP5, EPG5, ERAP1, ERAP2, ERBIN, ERC2, ERGIC1, ERGIC2, ERRFI1,
ETFRF1, ETNK1, ETS2, ETV5, EVA1A, EVC, EVC2, EYA4, F3, F8A2, F8A3, FABP5, FAM107B, FAM13A, FAM167A, FAM171B, FAM174A, FAM174B, FAM20C, FAR2, FARSB, FASTKD2, FAT4, FBXL13, FCHO2,
FERMT1, FGF12, FGF13, FGF5, FHOD1, FIG4, FIGN, FJX1, FKBP10, FLII, FLNC, FLYWCH1, FMN1, FMN2, FMNL2, FOLR3, FOSL1, FOXA1, FOXF1, FOXG1, FOXK1, FOXL2, FOXL2NB, FRAS1, FRMD6,
FST, FTCDNL1, FTL, FUT8, G6PC3, GAA, GADD45A, GALC, GALNT12, GALNT14, GALNT15, GALNT18, GALNT3, GALP, GATA6, GBA1, GCNT1, GDF15, GFM1, GFM2, GFOD1, GFRA1, GFUS, GIT1, GIT2,
GJA1, GJA3, GLT8D2, GNPDA1, GNPNAT1, GNPTAB, GNPTG, GOT2, GPR155, GPR63, GPRC5A, GPRC5B, GPSM1, GRB14, GREB1, GRINA, GRN, GRPEL1, GSDME, GTF2H2C_2, GYPC, HAGHL, HCLS1, HDAC9, HEATR3,
HEBP1, HERC4, HERC6, HERPUD1, HIC1, HLA-A, HLA-B, HLA-C, HLA-E, HMGA1, HMGA2, HMGN5, HMSD, HNF4G, HOOK2, HOXB13, HOXB5, HOXB6, HOXB8, HOXB9, HOXC8, HOXD9, HPCAL1, HRNR, HS3ST3A1,
HSD17B1, HSF1, HSP90AB1, HSPA4L, HSPG2, HUWE1, HYDIN, ICA1, IDH1, IFI16, IFIT2, IFT57, IGF2BP3, IGFBP1, IL17D, IL18R1, IL1A, IL1RAPL1, IL27RA, IL31RA, IL32, IL6ST, ILDR2, IMP4, INPP4B,
INTS1, IPO4, IQCE, IRAK1, IRX2, ITGA2, ITGA3, ITGA4, ITGA6, ITGAX, ITGBL1, ITPR2, JAK1, JUN, KANK1, KATNB1, KBTBD8, KCNK1, KCNMA1, KCNN2, KCNQ3, KCNQ5, KDSR, KIAA1549L, KIF1A,
KIRREL3, KITLG, KLF16, KLF5, KLHL21, KLHL5, LACTB, LAMA1, LAMA4, LAMB1, LAMC3, LAYN, LBX1, LDHB, LETM1, LGALS3, LGALS3BP, LIF, LIMA1, LIPH, LOC102724428, LONP2, LONRF2, LOXL1, LOXL2,
LOXL4, LPAR1, LRBA, LRP1B, LRPPRC, LRRC41, LRRC8D, LRRN1, LY6K, LY96, LYPLA2, MACF1, MACIR, MAEA, MAGEB2, MAML3, MAN1A1, MANBA, MAP3K7CL, MAP9, MAPK15, MAPKAPK3, MARCHF4, MARS2, MATK,
MAX, MBLAC2, MBNL3, MCC, MCCC1, MCFD2, MCTP1, MDFIC, MDK, MECOM, MEF2C, MFSD1, MGAM, MLLT3, MLPH, MMP12, MMP17, MOCOS, MOCS2, MOK, MOSPD1, MPV17, MRGPRF, MRPL30, MRPL45,
MRPS35, MTARC2, MTHFD1, MUSK, MVP, MXRA8, MYBBP1A, MYC, MYCBP2, MYH13, MYO10, MYO1B, MYO1D, MYO6, MYOF, MYPN, NABP1, NAE1, NALCN, NAMPT, NAP1L2, NBR1, NCAPG, NCEH1, NCK1,
NDUFA10, NEDD4, NEDD4L, NEK11, NEMP2, NETO1, NFATC4, NFE2L3, NFKB1, NHERF2, NIBAN1, NIP7, NIPAL3, NIPAL4, NKX2-5, NKX2-8, NKX6-1, NLE1, NLN, NLRP10, NME4, NMNAT2, NMRK1, NMT1, NOB1,
NOC4L, NOL6, NOP14, NOP16, NOTCH2, NOTCH2NLB, NPAS1, NPDC1, NPEPL1, NPEPPS, NPM1, NPTX1, NR3C2, NRG1, NRIP1, NRP1, NRP2, NSMAF, NSMF, NT5C3B, NT5DC1, NT5DC3, NUDT11, NUDT16, OAF,
OCIAD2, OGFOD1, OGFRL1, OPTN, OSBPL3, OSBPL6, OXCT1, P2RX7, P3H2, PABPC4, PALD1, PAMR1, PAPPA2, PAQR7, PARD3B, PARP4, PARP8, PAX8, PAX9, PCDHA6, PCDHB11, PCDHGA4, PCDHGB1, PCNX2, PDE4DIP,
PDE5A, PDLIM4, PDP2, PDPR, PEAR1, PEBP1, PERP, PES1, PEX6, PHKA1, PHKB, PHLDA1, PHLDA3, PIK3CG, PIK3R2, PINK1, PITRM1, PKP2, PLA2G4A, PLAAT3, PLAG1, PLAGL1, PLBD2, PLCD3, PLCL2,
PLEC, PLEKHG4, PLK2, PLK3, PLSCR4, PLTP, PMAIP1, PML, PMPCA, PNKD, PNMA3, PNPO, PODXL2, POLDIP2, POLR1B, POLR3G, PPA1, PPFIBP1, PPIF, PPM1F, PPM1K, PPP1R15A, PPP2R2C, PRAME, PRDM4,
PRDM8, PRDX5, PRG2, PRKAR1B, PRKCA, PRKCE, PRMT6, PROS1, PRSS12, PSG11, PSKH1, PSME3, PTPN13, PTPRB, PTPRF, PTPRN2, PTX3, PWWP3B, PXDN, PYGO1, QSOX1, RAB11FIP5, RAB27B, RAB5C, RAC2,
RAMP1, RAN, RANBP10, RANBP2, RANGAP1, RAP2B, RASL10B, RBMS2, RCN1, RELB, RELN, RETREG1, RFLNA, RGMB, RHBDF2, RHOF, RHPN1, RIN1, RIN2, RIPK2, RIPOR1, RND3, RNF149, RNF216, ROBO1,
RPL19, RPLP0, RPP40, RPS6KA6, RPUSD1, RRP12, RRP9, RSPRY1, RTN1, RYR2, S100A6, S1PR1, S1PR3, SAMD12, SAMD9, SAMD9L, SARDH, SARS1, SATB1, SATB2, SCARB1, SCN2A, SCN3A, SCN9A, SDSL,
SEC22B, SEMA3A, SEMA3C, SEPTIN9, SERF1A, SERPINA1, SERPINB2, SERPINB8, SERPINE1, SESN2, SETD7, SGTB, SH2D5, SH3BGRL, SH3D19, SH3RF3, SHANK2, SHC3, SHISA5, SIGMAR1, SIL1, SIPA1L3, SIRPG, SKIC3, SLAIN1,
SLC12A7, SLC16A6, SLC16A9, SLC18B1, SLC25A3, SLC25A39, SLC33A2, SLC38A7, SLC39A11, SLC39A8, SLC3A2, SLC44A5, SLC6A15, SLC6A4, SLC6A8, SLC75A1, SLC7A11, SLC7A2, SLC9A2, SLC9A7, SLFN5, SLTM, SMAGP, SMARCA2, SMIM30,
SMN1, SMPDL3A, SMURF2, SNAI2, SNX6, SOBP, SOD2, SORBS2, SORD, SOX9, SP100, SP140L, SPATA18, SPATA20, SPIRE1, SQSTM1, SRGAP1, SRGN, SRMS, SRPK1, SRPX, SRPX2, ST6GAL1, STARD13, STAT3,
STAT6, STC2, STEAP1B, STEAP2, STEAP3, STING1, STK10, STK17A, STK26, STRADB, STUB1, SUPT6H, SYBU, SYNGR2, SYT14, TACR1, TAF9, TAOK3, TBC1D14, TBC1D2, TBC1D30, TBC1D3D, TBC1D3I, TBX5, TDRP,
TEC, TENT5A, TFPI, TGFBR3, TGFBRAP1, TGM2, THBS2, THBS3, THSD4, THY1, TIE1, TIMP1, TIMP3, TIPARP, TLCD3A, TLR3, TM7SF3, TMEM117, TMEM129, TMEM144, TMEM156, TMEM164, TMEM168, TMEM192, TMEM229B,
TMEM231, TMEM33, TMEM98, TMPRSS7, TNFRSF10A, TNFRSF6B, TNFRSF8, TNFSF12, TNIK, TNIP1, TNIP2, TNPO1, TPK1, TPRG1L, TRABD2A, TRAF3IP2, TRAP1, TRHDE, TRIM2, TRIM25, TRIM26, TRIM47, TRIML2, TRIP6, TRMU,
TRNP1, TSPAN5, TSPAN8, TSPAN9, TTLL12, TTYH2, TUB, TUFM, TXN2, TXNRD1, TXNRD3, UAP1, UBC, UBE2F, UBE2L6, UBFD1, UBLCP1, UCHL1, UFM1, UGCG, URB1, UROD, USP36, USP53, UST,
UTP4, VARS1, VAT1, VDR, VEPH1, VNN1, VPS37B, VPS41, VPS53, VXN, WDR3, WDR43, WDR59, WIPI2, WT1, WWC1, XG, XPO6, YARS2, ZBTB20, ZBTB38, ZDHHC1, ZDHHC7, ZDHHC9, ZEB1,
ZFP36L1, ZG16B, ZMAT3, ZNF365, ZNF516, ZNF853, ZNHIT6, ZNRF1

Down-regulated or lower (1107):
A4GALT AAR2 ABCG4 ABLIM1 ACAA2 ACADS ACBD7 ACKR1 ACOT8 ACTA2 ACTC1 ACTG2 ACTR5 ACYP1 ADAMTS15 ADAMTS2 ADAMTS5 ADCY1 ADCYAP1 ADGRA2 ADGRF5 ADH1B ADNP ADRA1D AFAP1L2
AIF1L AIFM2 AKAP5 AKNA AKT3 ALDH1A2 ALDH1L1 ALDH1L2 ALDOC ALG10B ALPK2 ALX4 AMH ANK1 ANKDD1A ANKRD30A ANKRD30B ANKRD6 ANKRD63 ANO8 ANOS1 ANXA8L1 AP3B2 APCDD1 APCDD1L
APOC1 ARHGAP11A ARHGAP11B ARHGAP19 ARHGAP21 ARHGAP30 ARHGAP33 ARHGAP42 ARHGAP44 ARHGEF39 ARID1B ARID5B ARK2C ARL6IP1 ARSD ARSI AS3MT ASIC3 ASPHD1 ASPM ASXL1 ATAD2 ATAD5 ATAT1 ATP8B3
AUNIP AURKB AUTS2 AXIN2 B3GALT2 B4GALNT1 B4GALNT3 BAIAP3 BARD1 BARX1 BCL11B BCORL1 BDKRB2 BICC1 BLM BMF BMP5 BOK BRCA2 BRD1 BRINP1 BRIP1 BRME1 BST2 BTBD3
BTBD6 BUB1B C14orf132 C15orf62 C17orf113 C1orf198 C1QL1 C1QL2 C1QL3 C1QL4 C20orf144 C20orf204 C21orf58 C2orf72 C5orf34 C5orf46 C6orf132 C8orf58 CA9 CABCOCO1 CABLES2 CACFD1 CACNA2D2 CACNB3 CACNG4
CADM3 CALD1 CALN1 CASP8AP2 CASZ1 CBFA2T2 CBFA2T3 CBLN1 CBX2 CCDC136 CCDC150 CCDC18 CCDC183 CCDC3 CCDC33 CCDC77 CCDC92B CCHCR1 CCM2L CCNB2 CCNE2 CCP110 CCSAP CD24 CDAN1
CDC25A CDC25B CDC25C CDC45 CDCA3 CDCA5 CDH11 CDH24 CDHR5 CDK1 CDK5RAP2 CDKN1B CDKN2A CDKN2B CDKN2C CDKN3 CDS2 CDT1 CELF5 CELSR1 CENPA CENPF CENPL CENPM CENPQ
CENPV CEP128 CEP131 CEP135 CEP15 CEP152 CEP192 CEP295 CEP85 CFAP410 CFAP77 CHAF1A CHAF1B CHD6 CHDH CHEK1 CHRD CHRDL2 CHRNA4 CHST8 CHTF18 CISH CKAP2 CKS1B CLDN23
CLDN5 CLDND1 CLEC1B CMPK2 CNFN CNIH2 CNN1 CNTFR CNTRL CNTROB COL14A1 COL1A2 COL23A1 COL26A1 COL4A1 COL4A2 COL5A2 COL5A3 CORO2A CPAP CPB1 CPNE1 CPT1C CPVL CREB3L4
CREBZF CRISPLD2 CRTC3 CSE1L CSGALNACT1 CSRNP1 CTDSPL2 CTNND2 CTSV CTSZ CWF19L1 CXCL12 CYP27A1 CYP27C1 CYTH2 DBNDD2 DDAH2 DDIAS DDTL DEF6 DENND2B DEPDC1B DHFR DHPS DIDO1
DIP2A DIRAS1 DLX4 DMBX1 DMRTA1 DNA2 DNAJA4 DNAJB2 DNAJC15 DNM1 DONSON DOT1L DPYSL4 DPYSL5 DSCC1 DSN1 DSPP DTL DTX3 DUSP8 DUT DYRK1A DYRK1B E2F1 E2F2
E2F8 EBF1 EBF4 EDA EDARADD EDIL3 EDN3 EFHD1 EFNA2 EFNB2 EFNB3 EGLN3 EIF4E3 ELAVL2 ELOVL2 ELOVL3 EME1 EMILIN3 ENPP2 EPHB3 EPOR EPPK1 EPSTI1 ERCC6L ERFE
ESCO2 ESPL1 EXO1 EZH2 FAM111A FAM111B FAM193B FANCA FANCB FANCD2 FANCG FANCI FAT3 FBLN1 FBLN2 FBLN7 FBN2 FBXO43 FBXO46 FBXO5 FERMT2 FGFR3 FGFR4 FIRRM FITM2
FKBP1B FLRT2 FLT1 FLT4 FN1 FNDC1 FOXM1 FOXN3 FOXRED1 FOXS1 FSTL3 FUT1 FXYD6-FXYD2 FZD6 FZD7 G2E3 GABBR2 GABRE GABRQ GAREM2 GAS1 GAS7 GATA5 GCHFR GDF6
GDPD2 GEN1 GGT7 GID8 GINM1 GINS1 GINS2 GIPR GJD2 GLI3 GLP2R GMNN GNAS GNG13 GNG7 GOLGA6L10 GPC4 GPC5 GPR137C GPR17 GPR27 GPRC5C GPRIN1 GPRIN3 GPX7
GRAPL GREB1L GRHL1 GRIK5 GRTP1 GSTM1 GSTM3 GSTT1 GTSE1 H1-0 H1-1 H1-10 H1-2 H1-3 H1-4 H1-5 H2AC11 H2AC12 H2AC14 H2AC19 H2AC20 H2AC21 H2AC4 H2AC7 H2AX
H2BC11 H2BC13 H2BC14 H2BC15 H2BC17 H2BC18 H2BC21 H2BC26 H2BC3 H2BC4 H2BC5 H2BC9 H3C13 H3C7 H4C15 HAP1 HASPIN HAUS4 HAUS5 HAUS8 HCN3 HCN4 HECTD2 HELLS HES6
HGFAC HIC2 HIPK4 HLTF HMCN1 HMGB2 HMGN2 HNMT HNRNPH1 HOXC10 HOXC11 HOXC12 HPCAL4 HRCT1 HS3ST5 HSPA2 HTR6 HTRA1 HUNK ID4 IFI27 IFNGR2 IFNLR1 IFT25 IGF1R
IGFBP5 IGFBP7 IGFL1 IGFLR1 IGSF10 IGSF3 IGSF9B IL11 IL18BP IL22RA1 INA INAVA INCENP INPP5J INTS6L IP6K3 IQCC IQCJ-SCHIP1 IQGAP2 IQGAP3 IRF9 ISLR ITGA1 ITGA11 ITGA2B
ITGAV ITGB3 JADE1 JAK3 JPH2 JPH3 KALRN KANK4 KANSL1 KATNA1 KCNB1 KCNC3 KCND3 KCNE4 KCNQ1 KCTD11 KCTD12 KCTD14 KCTD7 KDM5A KDM6A KIF11 KIF14 KIF15 KIF18A
KIF20A KIF20B KIF22 KIF23 KIF24 KIF26A KIF5A KIT KLC3 KLHDC8B KMT5C KNL1 KNSTRN KNTC1 KRABD1 KRABD2 KRT17 KRT7 KRT81 L3MBTL1 LAG3 LAMB3 LARGE2 LATS1 LCORL
LHFPL3 LHX1 LHX2 LIFR LIMS2 LIN52 LIN9 LINC02798 LINGO1 LIPE LLGL1 LLGL2 LMCD1 LMNB1 LMOD1 LMX1B LOC102724023 LPIN3 LPL LRATD2 LRIG1 LRRC26 LRRC7 LRRC75A LRRN2
LSM14B LSR LTBP3 LURAP1 LYL1 LYPD6 LYPD6B LYSMD4 MACROH2A2 MAD2L1 MAFB MAGED4B MAMSTR MAN1C1 MANSC1 MAP1LC3A MAP3K1 MAP3K4 MAP3K6 MAPK4 MARCOL MASTL MATN3 MBOAT1 MC1R
MCF2L MCM10 MCM7 MCM8 MDC1 MED14 MED30 MED9 MEIS1 MELK METTL4 MEX3B MFAP2 MGARP MGP MGST1 MICB MICOS10-NBL1 MIS12 MIS18BP1 MMP12 MMP23B MMS22L MN1 MND1
MNMIP1 MPHOSPH9 MRGBP MSI1 MSX2 MT1F MTBP MTCL2 MTF2 MTMR11 MUS81 MUSK MXD3 MYBL2 MYH14 MYL7 MYL9 MYLK MYLK2 MYLK3 MYO15B MYOCD MYRF N4BP2L2 NAALADL2
NACAD NAGA NANP NAPRT NASP NCAPD2 NCAPD3 NCAPH NCAPH2 NCKAP5 NCOA6 NCOR1 NDC80 NDE1 NDRG2 NDUFA2 NECAB3 NECTIN4 NEIL3 NEK2 NEMP1 NEURL1B NFATC2 NGEF NGF
NHS NKAIN4 NKTR NOSTRIN NPAS3 NPAS4 NPIPA2 NPNT NPRL2 NPTX2 NR2C2 NR2C2AP NR4A3 NREP NRM NRTN NTAQ1 NTN1 NUF2 NUP43 NUP85 NUSAP1 NXPH2 NXPH3 OBSCN
OGG1 OIP5 OLFM1 OLFML2A OLFML2B ONECUT1 OPLAH OR10AD1 OR51E1 OSER1 OSR2 OTULINL P2RX2 P4HA3 PABPC4L PALLD PAN3 PAOX PARP2 PARPBP PAXIP1 PCBP3 PCDH7 PCDHA4 PCDHGA11
PCIF1 PCLAF PCNA PCNT PDE3A PDE7A PDE8B PDE9A PDLIM7 PDPN PDS5B PDZD4 PEG3 PELI2 PGAP1 PGBD5 PGF PHF10 PHF19 PHF7 PHYHIPL PIANP PICK1 PIDD1 PIEZO2
PIF1 PIGA PIK3C2B PIWIL2 PKMYT1 PLA2G4B PLAA PLCB4 PLEK2 PLEKHG2 PLEKHG3 PLK4 PLOD1 PLXDC2 PMEPA1 PNPLA1 POGZ POLA2 POLD3 POLE POLE2 POLK POMZP3 PPARGC1A PPFIA3
PPFIA4 PPM1E PPM1L PPM1N PPP1R12B PPP1R13L PPP1R16B PRICKLE2 PRIM1 PRIMA1 PRODH PRPF6 PRR15 PRR5-ARHGAP8 PRTFDC1 PRX PTGFR PTH1R PTK2B PTMS PTPDC1 PTPN18 PVALEF PXMP4 PYGO2
QPRT RAB15 RAD18 RAD21 RAD51 RAD51AP1 RAD54B RAD54L RALGAPB RALY RANBP17 RAPGEF4 RASA4 RASA4B RASD1 RASGRP1 RASSF1 RBL1 RBM23 RBM39 RBMY1D REC8 RECQL4 REEP1 RERG
REXO5 RFC3 RFC4 RFX2 RHEBL1 RIMKLA RIMS2 RIMS3 RIPK4 RMND5B RNASE12 RNASE3 RNASE7 RNASEH2A RNASEH2C RNF141 RNF144A RNF224 ROMO1 ROPN1B RORA RPL39L RPRD1B RSPO4 RTEL1
RTKN2 RTN4RL2 RUMY2 RUMY4 RUNX3 RUSC1 S1PR5 SACK1D SAMHD1 SAPCD2 SASS6 SBK1 SBSPON SCN4B SDC2 SELENBP1 SEMA3F SEMA5A SEMA5B SEMA6C SEMA6D SENP7 SEPTIN3 SEPTIN4 SEPTIN5
SERPINB9 SETD5 SFMBT1 SFMBT2 SGO1 SGO2 SGSM1 SH2D3C SH3BP5 SHD SHF SHISAL1 SHLD2 SHMT1 SIPA1L2 SIX5 SKA3 SKIL SLC16A5 SLC19A1 SLC1A3 SLC1A7 SLC24A3 SLC25A15 SLC25A23
SLC25A37 SLC2A4RG SLC34A3 SLC37A4 SLC40A1 SLC4A11 SLC4A9 SLC6A11 SLC9A8 SLF2 SLIT3 SMAD6 SMAD7 SMC3 SMC4 SMCR8 SMG9 SMIM1 SMIM10 SMIM29 SMIM3 SMOC1 SNAI1 SNRNP48 SNRPB
SNX21 SOAT2 SOX18 SP5 SP6 SP8 SPACA6 SPAG16 SPAG4 SPAG5 SPAG8 SPC24 SPC25 SPDL1 SPECC1 SPEM2 SPICE1 SPMIP8 SPOCK1 SPSB4 SPTB SRCIN1 SRGAP2 SRPK3 SRRM3
SRRM4 SS18L1 SSH3 STARD5 STARD9 STBD1 STIL STK32B STK39 STOX1 STRA6 SULF1 SULT1A1 SULT1E1 SUN2 SV2A SVEP1 SYCP2 SYNE2 SYT12 SYT3 SYTL5 TADA3 TAF4 TAGLN
TBC1D28 TBC1D31 TBC1D9 TBX20 TCF15 TCF19 TCFL5 TEAD2 TEDC1 TEDC2 TELO2 TENT5B TES TESK2 TESMIN TET1 TET3 TEX22 TEX30 TFAP2A TGFB1I1 TGFB2 THBS1 THEMIS2 THPO
TIAM2 TICRR TIGD3 TINCR TIPE3 TIRAP TK1 TLCD4 TLDC2 TLE2 TLE3 TLL1 TM6SF2 TMC3 TMC4 TMEM139 TMEM145 TMEM151A TMEM179 TMEM215 TMEM26 TMEM44 TMEM82 TMPO TNK1
TNNC1 TNS2 TOP3A TOP6BL TP53I11 TP73 TPBGL TPM1 TPPP TPSG1 TPX2 TRABD2B TRAF5 TRAIP TRIM59 TRIM7 TRIM9 TRIP13 TROAP TRPC3 TSPAN18 TSPAN2 TSPEAR TTC9 TTI1
TUBB8 TUBD1 TUSC1 UBE2C UBE2QL1 UBE2T UCKL1 UCP2 UNC5B UNC5C USP37 VAMP1 VAMP8 VAPB VASH1 VASH2 VEZF1 VIPR1 VIPR2 VLDLR VRK1 VSIG10L VSIG2 VSIG8 VWA1
WBP2NL WDR62 WDR76 WEE1 WNT2 WNT2B WNT5B WNT6 WWC2 XKR8 XRCC2 XRCC3 ZBTB18 ZBTB46 ZBTB8B ZC4H2 ZDHHC6 ZFHX2 ZFYVE19 ZGRF1 ZIM2 ZMYND10 ZNF107 ZNF124 ZNF254
ZNF266 ZNF311 ZNF331 ZNF367 ZNF395 ZNF429 ZNF443 ZNF469 ZNF488 ZNF519 ZNF530 ZNF608 ZNF672 ZNF677 ZNF684 ZNF687 ZNF695 ZNF701 ZNF704 ZNF711 ZNF714 ZNF724 ZNF732 ZNF785 ZNF799
ZNF829 ZNF879 ZNF888 ZNRF2 ZWILCH ZWINT ZYG11A
